Organism: Homo sapiens
Source: Enrichr library L1000 Kinase and GPCR Perturbations
Set type: genes differentially expressed after knockdown, knockout, mutation or overexpression of the named gene
Resource: https://clue.io/

Up-regulated or higher (300):
ACOT8 DGCR6L H2BC21 CCDC81 RNF187 CXCL2 ARL2 RRAD NBR2 ACTG1 SPAG8 LOC100287483 APLNR BTBD7 WDTC1 TMEM258 MEF2D WASL RFX1 MAPK8IP3 H2AC13 TRIM31 POFUT1 ID2B CRACDL
VPS53 SQSTM1 NTHL1 RSPH14 SDK2 PFKFB3 PPARD MAD1L1 CBLB KATNIP PCGF2 JUND GABRR2 HEXA-AS1 STAM2 NGB FOXL1 STN1 MAST3 MEAK7 LOC100287590 ICAM1 F2RL2 MYOZ3 OR7A10
CRB1 GADD45A PDE4A CLUL1 AVPR1A CRYGA CORO7 GFI1 MR1 NOVA2 PIBF1 LRRC23 NCOA3 ACTA1 GCNT3 RALGDS JMJD6 RPS13 RUNX1 LIPA MAFK OSBPL7 GDNF LILRA4 GDF11
MAP3K13 BZW2 ULK2 CCDC181 PLLP MUSK NR0B1 KLHDC10 LEMD3 FGF8 ARID5B HRH1 TNKS2 TIMP2 OTOF FRMD1 SLC25A42 DBH PAPPA ASCL3 CRP ZNF3 TUBB7P KCTD13 ADAMTSL4
CYP4F2 RGS6 LARP4B TTLL7 LOC729164 MARK1 CACNG1 HUNK IGFALS MAGEB4 WNT1 CABP5 RB1CC1 TRIM15 HOXD9 CSF3 CCDC40 HOMER2 MRTFA SLC22A7 DRD3 RALGPS1 NUDT7 ENTREP2 VPS13D
CR2 IRF2BP1 MRPL41 CLK3 RAB2A HOXA4 CIAPIN1 NTN1 ENTPD2 FXYD7 OTUD7B EVI5 SEC14L3 RAB32 STXBP5L SLC35F6 MXD4 SYT5 ZNF143 HIF3A TSGA10 H2AC15 WSCD2 FOXK2 SPECC1L
POLR2C MAPK9 NUDT13 TMUB2 KLHL22 GTPBP1 ACOT11 MAU2 IL3RA TUBB4A SLC6A14 DDX42 ANKRD12 IL23A FGF20 PDIA2 COL9A2 KLF17P1 RGR POFUT2 DEFB4A MGAT5 HPS1 SUPT3H TMEM238L
FAM193A SEZ6L TMEM212 LGALS13 RAD50 ALX4 PSMD9 ATP2B3 HES2 ELSPBP1 B3GAT3 CHRND RNF121 ATP2B2 IGF2-AS KIF25-AS1 MVP SYT17 KRT19P2 LOC400084 SEC14L4 VPS11 FLJ20712 SERINC3 NPY6RP
RPL32 LUZP1 ACHE PDLIM1 SAA4 IL18BP VEGFB KIF3A SOX4 HLA-A GADD45GIP1 PCDHA5 TMEM8B PHEX ZNF335 KIR3DL3 ZNF280B BLCAP PRDM16 VRK3 TNFAIP8 CXCR2 RBMXL2 CTNS CDKL3
ZFR2 TBC1D22A TBX1 C11ORF48 TMEM39A SLC38A7 CHRNA4 LMAN1 DNAJC28 TGFA IFT27 TTLL5 CDK7 KLHL1 HDLBP MYO15A GOLGA8G KDM3A BNIP2 HABP4 EEF1G CACNB1 INHBA JUNB HOXA6
RAP1GAP CDKN2A-AS1 LRFN3 SEMA3C DECR1 GGA1 ANKRD11 CAB39L CCT8L2 AP1G2 PDX1 PKD1L1-AS1 COX6A2 WRN DAPK1 HOXC8 CHN1 KBTBD2 ALDOC SPEF1 ERC2 OPN1SW ACADL CCDC87 N4BP1
GPR4 TBX10 IFNA6 ACSBG1 IER3 SEC14L5 ZNF79 ZNF385D ANK1 CAPN5 GRB2 DHRS7 LMO1 PLEKHJ1 AGRP HCN2 DISC1 RPL23A LIN37 WDR45 HLA-DQB1 PRPF40A LSR MAMLD1 RIBC2

Down-regulated or lower (300):
ABCF2, NUP188, UBR7, TASOR, EPN2, MCM3, MXD1, ERH, WNT10B, PTDSS2, YY2, HSPA12A, ZNF250, RFC5, SLC35B1, OGFOD1, EED, PFDN5, WSCD1, KDM3B, TRIP13, ATP6V0A2, LYSET, SNRPA, E2F5,
HTR1E, DGKE, TAS2R16, RNLS, HACL2, TRAFD1, TRPC1, NUCB2, OGFOD2, KLRD1, BUB1, ANKLE2, SPR, IFNA10, LOC441601, MCHR1, MAPK8IP2, RFPL3S, CHAF1A, GP5, CTAGE1, SEC31B, NOL6, NUP85, ZNF467,
PTPRJ, TIMM8A, CLTC, GLE1, RPS3, TDP2, DCAF17, SLC19A1, PIGC, ANKRD34C, NOL12, RPA1, POGK, FRMPD4, PPIL2, TMEM183A, DNM1, MADD, ATAD5, PDPR, MYBL2, ANAPC1, TBR1, SCLY, NF1,
FMO6P, NLE1, RPS12, FPR1, RPSA, CDC25C, PIMREG, LINS1, OSBPL10, CPSF4, FANCI, CENPA, USP1, SERPINB6, RPN1, TSPAN4, EDC3, TEDC2, ASIC3, KIF18A, POLQ, FANCA, DPF1, TMCO6, EZH2,
UCP3, ABCC2, PHC3, RPA2, PPP2R5A, TPM4, SCAF11, KRTAP4-7, ST6GAL1, CPLX2, KLHL11, TIMELESS, PRRG2, ERCC6L, LMOD1, BMPR1B, ZNF74, ZMYM3, ENDOU, MRPL19, CHRNA9, SRBD1, CLN6, PIDD1, PTGIS,
SNRPA1, RPS19, RANGRF, RAD54B, OR2S2, CCNF, LILRA3, KRCC1, RHOT2, DARS2, GPR12, NUP205, XYLB, SLC6A11, CDK2AP1, LOC284244, CHEK1, SNTB2, FXN, EWSR1, CPB1, CINP, POMGNT1, CRH, MAGEB1,
RPLP0, HMGB1, NF2, BRCA1, EXOSC9, C2CD5, COLEC10, HDAC6, RPS24, SRSF3, MBOAT7, EIF4G2, TUBB2B, SRM, DRG2, LILRA6, IPO8, TOMM22, DIAPH3, DNAJC13, PTBP1, CNOT2, RNGTT, HYDIN, EPB41L4B,
FLRT1, EDRF1, ALDH7A1, YTHDC2, TUBGCP4, ZNF614, NOC4L, MRPS16, SLC75A1, GTF3C2, EIF5, KRTAP1-3, RPS29, ATG4B, ENAH, RBBP6, CACTIN, FPR2, KIF20A, RFC1, CEP135, CA5B, CCNT2, STXBP2, SCARB2,
DMXL2, HEG1, GTSE1, DNM1L, H3C1, GUCA1B, RAG2, SYCP1, FASTK, PRR14L, MATR3, CYP4A22, PSMD14, EXOG, NFYA, KIF1C, DSCC1, ARHGAP11A, CDC45, DEPDC1, ZNF480, CDC6, DHFR, KIAA0509, TAF13,
GIPR, PPIEL, CDC7, NCKIPSD, TCP10L3, GP6, ZNF362, PLK4, HPF1, APOO, PSMA4, RRP1B, DNA2, TMEM50A, CHM, DGKD, SLC13A3, AAK1, CDC20, LBR, C3orf36, PPIA, BIRC5, MCM3AP, NCLN,
MKKS, POLG2, RPS14, PIN1, CENPM, HFE, LYPD1, FABP5, HUWE1, BMPR1A, H2AZ1, DKK3, CRMP1, PARP1, ZNF174, ASPM, UROS, ZNF695, MRPS2, FKBP15, AP2A2, KIF2C, C22orf46P, CDK4, GLRA1,
FUBP1, MTMR1, SPATA31C2, EXOSC2, CRHR2, TPO, PPARA, BRCA2, ZWINT, SRSF11, P4HTM, PTPN12, ZBTB5, SLC1A2, SNRNP40, PSMC4, TRAPPC3, KANK1, DNMT1, FOXN3-AS2, CCNA2, TGOLN2, SUZ12, SLC66A3, MUC8

Gene list: SGK3 knockdown 96h PC3
